Organism: Homo sapiens
Source: Enrichr library LINCS L1000 Chem Pert
Set type: genes differentially expressed after treatment with a drug or compound
Resource: https://clue.io/

Up-regulated or higher (42):
SYK, SLC27A3, PSMA2, ADH5, ZNF821, ZNF783, RBM15B, CAT, CCL25, SMC1A, NOS3, BTBD2, CXCL13, CLDN7, TRIM13, HFE, MAIP1, ABHD2, APOE, STX1A, CARMIL1, FBXL12, DCAF10, EEF1E1, RRP8,
MNAT1, FAM149B1, ABAT, REG1CP, C5, TAF4, GABRA4, SNCA, CEBPE, HSD17B11, CCL18, SORBS3, ZNHIT2, ASRGL1, JUN, TCERG1, HHEX

Down-regulated or lower (14):
ATP6V0A2, CHERP, COX7C, DPF2, DYNLL1, EED, ETF1, FGA, ITCH, LAMA2, LHCGR, LPGAT1, NOTCH1, PLCB3

Set: CPC004 HT29 6H-selamectin-10.0
